Organism: Homo sapiens
Source: Enrichr library LINCS L1000 Chem Pert Consensus Sigs
Set type: genes differentially expressed after treatment with a drug or compound
Resource: https://maayanlab.cloud/sigcom-lincs/#/Download

Up-regulated or higher (244):
FLG, TGM2, SELL, GPC4, SOD2, SLC7A1, NR3C1, COCH, MAGED1, TCEAL9, LGR5, SLC12A8, CHST2, CXCL2, CXCL10, GANAB, R3HDM2, AMOTL2, PFN2, PGAM1, PLPP3, CDCA4, GNAI1, CA12, FCN1,
LRRC1, BNC2, GTF2IRD1, ITGB2, PPP2R5E, NVL, ID4, SORBS2, MS4A3, LMO4, IGFBP3, ALDH1A2, SLC2A3, AGAP1, DEGS1, CD83, CAD, OXA1L, HDAC9, CTSK, CCNB1IP1, CXCL5, CXCL3, ESRP1, CKAP4,
CCL20, SLC25A6, SCD, PTGES, IFRD2, PTX3, CDC42SE1, SLC4A4, BEX3, RGS4, FAM171A1, SERPINB2, RNASE2, CS, CDC20, PLAUR, DDIT4, KIF20A, HMGCS1, MXRA5, S100A12, AKAP12, TRAPPC3, IL6, LIMCH1,
ZNF106, EXT1, NME4, FLNB, IPO5, CHI3L2, STC2, AHNAK2, MYH10, PDGFRA, RGS1, ZNF91, TMEM47, INHBA, GSDME, SRP72, DCT, FAM234B, LOX, FGR, SLC7A5, NRP1, GALC, SPARC, ADM,
IFI44L, P3H2, GATA2, CNN3, RNF144A, HK2, GJA1, RNH1, MNDA, PCBP1, PLAC8, CXCL11, HSD17B12, CLGN, ELOVL5, LTF, GATA6, PLOD2, VEGFA, BPI, SLC25A36, LMNB1, WIF1, DHTKD1, CXCL1,
ANXA3, HACD1, ANP32A, GSTA4, PDIA3, CHMP3, FZD5, APBB2, CEACAM8, HAS2, SERPINB9, GNAS, ZNF586, KYNU, STUB1, ENC1, FHIT, TUBB, ACTA2, CD14, TNNC1, FADS2, DLC1, GPX3, CCDC86,
DLD, CITED2, PPM1H, LAMB1, ID3, RIOK3, GPATCH8, ENO2, SYNE1, CAV1, TMEM45A, TNFAIP3, ALDH3A2, PIP4K2A, POSTN, DPYD, NID2, KCTD12, CD164, F3, ERP29, DACH1, FYB1, VANGL1, CPM,
PLBD1, IDH1, VLDLR, ATXN10, SERTAD2, SET, FCER1A, CST6, IDO1, ZSCAN18, STAC, EIF5, CXCL8, PFKP, VCAN, NELL2, ASNS, SRC, TREM1, LAMA4, GPRC5A, SLIT2, SERPINE1, AKR1B1, ANOS1,
GYS1, NUPR1, DEPTOR, ITGA4, PTPRM, ACTR2, ANP32E, PCGF2, FERMT2, GALNT12, BEX4, ARMCX2, CKB, YME1L1, MEIS2, NPR3, LAMP3, GBP1, CD177, RAD23B, CD69, TPM4, PRPF19, TCAF1, ROR1,
SULF1, DCN, RUNX1T1, PTP4A2, STAM, SPP1, LUM, CD34, CLC, EFEMP1, TFPI2, TOMM20, FOXE1, VEGFC, SRRM2, SLC7A7, PRKCH, ID1, TIMP3

Down-regulated or lower (248):
ABHD2, ABHD6, ACAA2, ACKR1, ACSL5, ADGRG2, ADH5, ADIRF, AKR1C1, AKR1C3, AKR7A2, AKR7A3, ALB, ALDH1L1, ALDOB, AP2A2, APOD, AQP1, AQP3, AREG, ARHGEF40, ASS1, ATP1A2, ATP5IF1, ATP6V0D1,
ATP8B4, AZGP1, BAG3, BATF, BCL2L1, BID, BRD8, C1QB, C2CD2, C4BPA, CALHM2, CES1, CFD, CFI, CHMP6, CHN2, CKLF, CKS2, CLCA1, CLK4, CLTB, CLU, CNOT4, COBL, COL9A3,
COX5B, COX7B, COXFA4, CPT1A, CRYBG1, CSRP1, CTSC, CTSF, CX3CL1, CXCL12, CXCL14, CYBA, CYP4B1, CYTL1, DAXX, DEFA5, DEFB1, DHRS2, DNAJC12, DNAJC6, DPP4, DPY19L1, E2F2, EAPP, EGR3,
EIF1AY, ELL2, ELOVL2, EXOSC10, F2RL1, FCGBP, FGF13, FGFR1, FGFR3, FHOD1, FILIP1L, FKBP5, GALNT6, GATM, GBA3, GLA, GNA15, GOLT1B, GSDMB, HIP1R, HOXC6, HOXD1, HPGD, HSBP1, HSD17B2,
HSPA1A, HSPA6, HSPH1, HTATIP2, IER5, IFT25, IGFBP2, IL17RB, IL27RA, INTS13, ISG15, ISG20, ITIH1, ITM2C, JMJD1C, JPT1, KLK5, KRT18, KRT20, KRT8, LACTB2, LAMP5, LGALS4, LPL, MAGEA1,
MAGEA3, MAMLD1, MAOB, MAP7, MAPKAPK2, MDK, MEIS1, MERTK, MGLL, MRPS16, MT1E, MT1F, MT1G, MT1H, MT1HL1, MT1X, MTUS1, MUC2, MXD4, MZB1, NDE1, NDUFB6, NME1, NPTX2, NPY1R,
NUP85, OLFM1, PAF1, PBLD, PCCA, PCK1, PCNA, PDCD4, PDE2A, PDZK1, PELI1, PERP, PHLDA1, PHLDA2, PLEKHM1, PON2, PON3, PPP1R16B, PRODH, PTPRCAP, PTPRN2, PUF60, QPRT, RAB11FIP1, RAB40B,
RABEP2, RASSF2, RBFA, REG3A, RNASE1, RPL39L, RPS4Y1, RRAS2, RUNX3, SCGB2A2, SDC1, SDC3, SDC4, SEC62, SEL1L3, SELENOP, SIRT3, SLC12A2, SLC20A1, SLC27A2, SLC30A1, SLC38A1, SLC39A8, SLC43A3, SMPDL3A,
SNAP25, SNRPG, SORL1, SPATA2L, SPIB, SPINK1, SPINK2, SPINK4, SPON1, SPON2, SPRR2B, SPTSSA, STK10, STK17A, SYNGR2, SYNM, TEX10, TFF3, TFPI, TGFBR2, THAP11, TLR4, TM4SF1, TM4SF4, TMEM176A,
TMEM176B, TMT1A, TOB1, TSC22D1, TST, TTC39A, TUBB2A, TXN, TXNDC9, TXNIP, UBE2B, UBL5, UFM1, UGT2B15, UGT2B28, UQCRH, UQCRQ, VAMP8, VWA1, WDR91, WIPI1, WLS, ZNHIT1

Set: GSK-1292263
